LJP006 HA1E 24H-JW-7-24-1-10
Homo sapiens, Enrichr library LINCS L1000 Chem Pert

Set type: genes differentially expressed after treatment with a drug or compound
Resource: https://clue.io/

Up-regulated or higher (149):
IRS2, CCL5, SPRY4, KCNN4, NEAT1, NSUN5P2, OAS2, RGS17, CLEC2B, IFI35, PARP6, LETMD1, HSPBAP1, NSUN5, HERC6, SQOR, PGGHG, IFIT1, PPP1R15A, HLA-E, NPC1, GSAP, GLRX, ISG20, CD55,
GATAD1, TAP1, SHFL, PLAU, SNHG32, DDIT3, GNPDA1, TAF1D, PDCD6, STX1A, N4BP2L2, KHDC4, RGCC, IKZF1, ITGA10, MLPH, SPRY2, MX2, NAMPT, DDX60, HMOX1, SAT1, IFITM1, SRPX, HPCAL1,
EZH1, TOB1, ITPR3, RSAD2, ADAM28, ZFP36, UBE2L6, CTSL, ARL4C, IFI44, TNFSF10, NPDC1, PTPRO, TFPI, CXCL8, OAS3, CXCL10, CDCP1, SQSTM1, ETV5, PMAIP1, G0S2, KDSR, NT5E, FTH1,
HSPA6, MGAT4B, HSPH1, PLAUR, BMP2, CNPY3, ISG15, CGA, EVI2B, IFI44L, USP18, SRSF7, XAF1, MAFF, MX1, CHI3L1, IL6, HSPA1A, GPM6B, FOSL1, ETV1, RIGI, DUSP6, GEM, TBC1D15,
SPRY1, HMGA1, EVI2A, N4BP2L1, RELB, IFRD1, PSMB9, OAS1, CEBPB, SLCO4A1, CCNB1IP1, IFI6, SP110, DNAJB2, IFIH1, RTP4, GPATCH8, HDAC9, AIM2, VAT1, PSMB8, SLC20A1, SP100, CCN3, IFIT3,
IRF7, DUSP5, PLSCR1, TRIM22, TMEM140, PARP12, HMGA2, IL1B, THBD, SLC6A15, KYNU, IRF9, DUSP4, MT1F, STAT1, IFIT2, HERC5, IFI27, CTSK, NR4A2, CROCCP2, SLC35G2, OASL, KDM5D

Down-regulated or lower (162):
RAB1A, MEIS2, CENPA, NDN, NEBL, KDM4B, HOXA10, CYB5A, PLAGL1, MAGED1, KPNA2, STMN1, AQP3, PGK1, MYL9, TPM2, CTNNAL1, GSTM3, F13A1, PON2, RCAN1, NCAM1, CDK1, SHCBP1, LAPTM4B,
COL1A1, ADAM9, RSU1, ACTC1, DDIT4, P4HA1, FAM171A1, IGFBP3, PDLIM5, CLIC4, ATP1B1, RAB11FIP1, CDH2, SCARB1, RBP1, ADI1, AKAP12, TMSB15A, PEG10, LOXL1, TPM1, MAD2L1, OXTR, DAPK1, NME4,
CAT, ACTA2, NPR3, EGF, SDC2, KRT13, PLOD2, FHL1, MSRB2, SELENOT, FERMT2, TSPYL5, SLC25A4, ANXA6, FLNA, TGFB2, MATN2, ACTG2, NEDD9, ADA, FZD7, ALDOC, UCHL1, EID1, BNIP3,
CLIC3, CEMIP2, HNRNPA0, MAOB, CD59, BAG2, JPT1, OLFML3, ENO1, TPM4, LRRC17, SPRR1A, IDH2, GALNT2, TACSTD2, IGFBP2, TPD52L1, PCP4, MYCBP, PDZK1, PBK, GGH, SLC16A1, SPTLC2, ITM2C,
FGFR3, PRPS1, DEFB1, CCL2, LOX, CSRP2, PPP1R3C, PALLD, TUBB2A, TUBB, WDR1, ARL3, EFEMP2, SPRR1B, COL3A1, HOMER2, ALDH1A1, PSPH, LY6D, DSTN, CD47, FKBP14, ADGRG1, H2BC12L, TBC1D4,
NT5DC2, ALCAM, COL5A1, HNRNPR, OLFM4, GLIPR1, FGFR2, XIST, SMAD1, MYH10, NXN, KRT5, EMP2, RRM2, CAPZB, ABAT, VDAC3, IGFBP5, CNN1, TSPAN13, DLGAP5, CCNA2, AK4, GREM1, AUTS2,
DNM1L, COL1A2, RHCG, CALD1, DEPTOR, TIMM8B, SYNGR1, ZBTB18, EDN1, SFPQ, THBS1, GJA1
